venetoclax_KATO III
Homo sapiens, Harmonizome dataset Tahoe Therapeutics Tahoe 100M Perturbation Atlas

venetoclax perturbation in KATO III cell line (Tahoe Therapeutics)

Set type: drug perturbation
Association: gene-drug perturbation associations by differential expression of gene following drug perturbation
Measurement: gene expression by RNA-seq

Increased expression (100):
- FGFR2 (fibroblast growth factor receptor 2)
- LMO7 (LIM domain 7)
- PTPRK (protein tyrosine phosphatase receptor type K)
- AHR (aryl hydrocarbon receptor)
- FNDC3B (fibronectin type III domain containing 3B)
- ATXN1 (ataxin 1)
- SPTBN1 (spectrin beta, non-erythrocytic 1)
- HSP90AB1 (heat shock protein 90 alpha family class B member 1)
- MBNL2 (muscleblind like splicing regulator 2)
- GMDS (GDP-mannose 4,6-dehydratase)
- EXT1 (exostosin glycosyltransferase 1)
- STAT1 (signal transducer and activator of transcription 1)
- PARP14 (poly(ADP-ribose) polymerase family member 14)
- LPP (LIM domain containing preferred translocation partner in lipoma)
- MACC1 (MET transcriptional regulator MACC1)
- ASPH (aspartate beta-hydroxylase)
- DSPP (dentin sialophosphoprotein)
- MYOF (myoferlin)
- IMMP2L (inner mitochondrial membrane peptidase subunit 2)
- PCSK5 (proprotein convertase subtilisin/kexin type 5)
- EFNA5 (ephrin A5)
- CDK6 (cyclin dependent kinase 6)
- POF1B (POF1B actin binding protein)
- COBL (cordon-bleu WH2 repeat protein)
- EZR (ezrin)
- SYNE2 (spectrin repeat containing nuclear envelope protein 2)
- PLSCR1 (phospholipid scramblase 1)
- SIK3 (SIK family kinase 3)
- NEDD4L (NEDD4 like E3 ubiquitin protein ligase)
- AKAP13 (A-kinase anchoring protein 13)
- TBL1XR1 (TBL1X/Y related 1)
- AGAP1 (ArfGAP with GTPase domain, ankyrin repeat and PH domain 1)
- EXOC4 (exocyst complex component 4)
- ZSWIM6 (zinc finger SWIM-type containing 6)
- EHBP1 (EH domain binding protein 1)
- GDA (guanine deaminase)
- RNF213 (ring finger protein 213)
- RASEF (RAS and EF-hand domain containing)
- TMTC2 (transmembrane O-mannosyltransferase targeting cadherins 2)
- PPP1R15A (protein phosphatase 1 regulatory subunit 15A)
- TMC5 (transmembrane channel like 5)
- SH3RF1 (SH3 domain containing ring finger 1)
- HSPA8 (heat shock protein family A (Hsp70) member 8)
- NCEH1 (neutral cholesterol ester hydrolase 1)
- MCU (mitochondrial calcium uniporter)
- KLF5 (KLF transcription factor 5)
- DST (dystonin)
- CEMIP2 (cell migration inducing hyaluronidase 2)
- FNIP1 (folliculin interacting protein 1)
- TJP1 (tight junction protein 1)
- TNFRSF21 (TNF receptor superfamily member 21)
- MAML2 (mastermind like transcriptional coactivator 2)
- DOCK5 (dedicator of cytokinesis 5)
- MBNL1 (muscleblind like splicing regulator 1)
- PDLIM5 (PDZ and LIM domain 5)
- GOLGB1 (golgin B1)
- RAD51B (RAD51 paralog B)
- MTUS1 (microtubule associated scaffold protein 1)
- SP100 (SP100 nuclear body protein)
- RUNX1 (RUNX family transcription factor 1)
- MYH9 (myosin heavy chain 9)
- CDK13 (cyclin dependent kinase 13)
- HNRNPA2B1 (heterogeneous nuclear ribonucleoprotein A2/B1)
- ARHGAP32 (Rho GTPase activating protein 32)
- ERRFI1 (ERBB receptor feedback inhibitor 1)
- CALM2 (calmodulin 2)
- DDX60 (DExD/H-box helicase 60)
- GCLC (glutamate-cysteine ligase catalytic subunit)
- LRBA (LPS responsive beige-like anchor protein)
- MYO1E (myosin IE)
- GULP1 (GULP PTB domain containing engulfment adaptor 1)
- SMAD3 (SMAD family member 3)
- ATF7IP2 (activating transcription factor 7 interacting protein 2)
- WWOX (WW domain containing oxidoreductase)
- CNKSR3 (CNKSR family member 3)
- CRIM1 (cysteine rich transmembrane BMP regulator 1)
- CTBP2 (C-terminal binding protein 2)
- ROCK2 (Rho associated coiled-coil containing protein kinase 2)
- CTNNA1 (catenin alpha 1)
- CD2AP (CD2 associated protein)
- SERINC5 (serine incorporator 5)
- SLCO1B3 (solute carrier organic anion transporter family member 1B3)
- BTBD9 (BTB domain containing 9)
- SHROOM3 (shroom family member 3)
- SLC20A2 (solute carrier family 20 member 2)
- CANX (calnexin)
- ZBTB20 (zinc finger and BTB domain containing 20)
- ARID1B (AT-rich interaction domain 1B)
- NFIB (nuclear factor I B)
- CADPS2 (calcium dependent secretion activator 2)
- MGAT5 (alpha-1,6-mannosylglycoprotein 6-beta-N-acetylglucosaminyltransferase)
- IL1RAP (interleukin 1 receptor accessory protein)
- FOXP1 (forkhead box P1)
- MX1 (MX dynamin like GTPase 1)
- INTS6 (integrator complex subunit 6)
- NPM1 (nucleophosmin 1)
- CATSPERB (catsper channel auxiliary subunit beta)
- ZC3H12B (zinc finger CCCH-type containing 12B)
- VPS13B (vacuolar protein sorting 13 homolog B)
- SPATS2L (spermatogenesis associated serine rich 2 like)

Decreased expression (100):
GAPDH, TMSB10, POTEF, RPL35A, RPS6, NPSR1, S100A6, P4HB, PTMA, CEACAM5, TPT1, FTL, NDRG1, B2M, RPS19, RPL23, EIF1, RPS3, PPDPF, HSP90B1, S100A10, RPLP1, LOC112694756, PABPC1, PKM,
HLA-A, HMGA1, RPS21, RPL12, S100A9, CLDN7, AGR2, RPS25, RPL19, RPS8, ACTG1, ITGB4, S100A11, RPL28, FTH1, WDR45B, H1-0, RPL8, GPRC5A, AREG, RPL37A, RPL34, HLA-B, GARS1, LYZ,
RPL11, S100P, IFI27, RPL26, GNAS, KRT19, RPS16, PFN1, ACTN4, EIF2S2, RPS11, RPS24, RBCK1, JUP, RPS12, KRT7, FLNB, VEGFA, MUC1, RPLP2, MUC17, RPL9, RPS29, CALR, SLC2A1,
RPS14, GSTP1, PDIA3, SCD, SPINT2, RPS17, RAB7A, CHCHD2, RPL36A, PPIB, RPL18, KRT18, WASF2, CTNNB1, TFF2, RPS5, RPL35, CST3, EMP1, RPL7A, CLDN4, RPS27A, KLK10, GOLGA4, RPL5
